Set: CPC014 VCAP 6H-s1475-10.0
Species: Homo sapiens
Database: Enrichr library LINCS L1000 Chem Pert
Set type: genes differentially expressed after treatment with a drug or compound
Resource: https://clue.io/

Up-regulated or higher (7):
- MBNL1 (muscleblind like splicing regulator 1)
- CASP6 (caspase 6)
- BAX (BCL2 associated X, apoptosis regulator)
- BRD4 (bromodomain containing 4)
- HCG4B (HLA complex group 4B)
- KIF5C (kinesin family member 5C)
- CYP2A7 (cytochrome P450 family 2 subfamily A member 7)

Down-regulated or lower (14):
AOC2 ARID4B COCH CYCS GJA5 IGF1R L1CAM NR4A2 PHC1 PRPF4 PTMA RB1 TANC2 TGFBR2
